BRD-K62318087
Homo sapiens, Harmonizome dataset LINCS L1000 CMAP Chemical Perturbation Consensus Signatures

Set type: small molecule perturbation
Association: gene-small molecule associations by differential expression of gene following small molecule perturbation
Measurement: gene expression by L1000 assay

Increased expression (356):
RPS14, NENF, RPS13, RPS15, RUVBL1, MRPL12, LY6G6D, LRPAP1, CSNK2A2, KCNJ9, CELP, GPR35, BFSP1, KIF25, DMRT1, TNK1, GALE, SEPTIN4, MYH11, DLX6, LLGL1, CYP26B1, GADD45A, MYBPC3, DAPK2,
PLA2G2D, CNTN2, PIWIL2, ATP1B1, PKD2L1, WFDC8, NTSR1, OXCT2, DDX51, NOX1, DNAJB5, ZNF669, AOC1, RBPJL, LGI2, OR10H1, TRPV4, ATP8B2, KANSL3, ELP3, ADCY3, PCDHGA1, PRAMEF12, SOCS7, HTATSF1,
STK11, GLRA2, GRM4, DRAP1, TOM1L2, PPIEL, MGAT5, PMS2P4, SSBP3, CLCN2, PCCA, ACSM5, NHLH2, SLC35C1, PPP1R17, UBE2C, IBA57, GSR, SMCP, WDR4, AVPR1A, CNGA1, INO80D, PROP1, ACTL7B,
PTH1R, TSPY1, RNF141, CACFD1, ABCG4, RAB3IL1, PYGB, ARTN, CHPF2, SASH3, EIF2S3, KLHL1, ZFR2, CBL, MRAS, SNCB, NGF, DNASE1L3, NEUROG1, COL11A2, MAPKAP1, ALDH3A2, SLC13A4, RPL7, PLA2G2A,
CCDC85B, WNT11, CNTFR, NOS3, RPLP1, IVNS1ABP, ZFPL1, LEFTY1, SLC1A6, CRHR1, LRRC61, RPS29, CHST3, ACTA2, TINAGL1, ANP32B, AAAS, HNF1B, CRYAB, ABCA6, HOXC8, OTOR, MPPED1, RAPGEF1, HROB,
AURKC, NOTCH4, INE1, TUBA1C, TAF6L, CNN2, RBMS3, MAPRE3, MLEC, SLC7A10, NDRG4, SPTB, ABCF2, CEND1, TMSB4Y, CNMD, WDR1, NBR2, STAT3, SNX17, NTF3, C7, FPGS, SCN5A, ETNK2,
MLXIPL, VPS26A, CRYBB3, ERAL1, AKIRIN1, GCGR, CHMP1B, FGF21, SLC22A7, NEUROD2, CDK9, TNR, PAFAH1B3, ECE2, KCNIP2, FSTL3, CDX2, CCL19, GABRA1, OR2H1, ADRA2B, PCDHB13, FOXP3, PCDH12, LSM12,
SHBG, MRPL28, SENP3, LIMD2, RARG, SDK2, CD38, MATK, KCNC1, MCC, CTNNA3, CDH22, TNP1, POTEKP, RAB40C, ST6GAL1, PYCR1, BLTP2, THEMIS2, POM121, KCNC4, REM1, GTF3C5, KMT2D, TAGLN3,
VAX2, KCNG1, SIRPG, KANK3, ILK, HDAC6, RCC1, HCN2, FCER2, CCL21, PPFIA4, MOCS1, CETP, KCNQ2, CYTH2, TRIM25, TP53TG5, DENND6B, TSPAN15, HSPB7, SF3B4, CR2, METTL13, NPLOC4, MUC13,
AGT, MIR124-1HG, CCT7, PDGFB, EEF1AKMT2, TP73, PYY2, ERI3, TLL2, OR1F1, FIBP, SLC8A2, NFKBIA, CA11, NDUFA10, GAST, ZNF821, SLC25A10, SREK1IP1, NPFFR1, GNAO1, OPA3, TEX13B, CES1, GBX1,
HPD, DPEP1, PCDHB3, GET3, EPS8L2, ID3, MTCH2, PCDHGA10, IL36A, RND2, SARDH, RPL27, DNAH17, EDA2R, PTK2B, RFXAP, LGMN, CYB5B, RPS4X, MMP9, CD8B, PEX2, PCYOX1, VAV1, TAOK2,
SCMH1, PDCD2, EXD3, BRMS1, POP4, PSMC3, EDF1, PSMB1, HOXC13, AOPEP, STMN4, ST7L, TUBA8, ZBTB7B, FOXK2, GPS1, RPL30, HEYL, ALX3, IL17B, PPP2R1A, ST18, PRB3, PLOD3, EVX1,
KDM8, LIMK1, THRAP3, ILRUN, IMPG2, OGDHL, MAP3K19, TRO, S100A3, TBC1D1, ODF1, NOCT, SLC66A1, CLDN5, F3, GNL1, OR10C1, DIXDC1, GJA8, DCSTAMP, UBASH3A, EPAS1, NOS2, KRT9, RPL31,
RAB6B, SLC9A3, SLC22A8, TNFSF18, KLK15, KCTD17, HSD17B10, CTCF, KIF2C, RASSF1, TFDP3, DRG2, NIPAL3, PDE6G, AURKB, CRYBB2, OPRL1, SNF8, GLB1L, ACOT8, RPS8, UXT, FRMD1, G0S2, RPS6,
NACC2, ZNF76, MECR, ADORA2B, C8B, PCDHB11

Decreased expression (230):
ATF5, VDAC1, LRIG1, EPRS1, CD320, ADAM8, FBXL7, SNRPF, KIN, TMEM97, PLEKHA5, ARHGEF26, ZCCHC2, CRELD2, CNDP2, SMC4, CDC45, SCAF4, KLF8, SKP2, ELF2, BRCA2, MCM5, EPHX3, RPL22,
MOCOS, KLRB1, GK3, SGCD, CD86, HMGCS1, EPHB4, ALOX5, CENPU, NPHP4, MGST2, MLANA, NETO2, AKR7A2, DDIT3, ACKR4, RPA4, DYNC2H1, SEMA4A, RIPK2, ZBED4, PBX1, GOLGA4, DEPDC1B, PTPN13,
BMP2K, AFF1, GLT8D1, GNAQ, FSTL1, RABL3, DRC9, NRTN, NSDHL, TNFSF13B, TLR3, SCTR, LRP2BP, CSF2RB, PMEL, RAI14, DCLK2, KIF13A, PARP8, SOAT1, HELLS, CYP19A1, DTWD1, PHKB, TRPV5,
EPS15L1, HEATR3, TOMM70, MRPL40, IL10RA, GSAP, IL9, ZC3HAV1, CD55, LRRC17, CANT1, ATP6V1D, MBOAT7, UBR7, ATG2B, TULP3, AJAP1, ZBTB11, BMPR1A, HSPA1A, TMEM254, TUBB1, UBE3A, DCTD, CALML5,
SGMS1, CHIA, THSD4, ZNF84, UPF2, ADCY7, H2BC15, PLK4, ATM, TRAPPC11, TRPC6, RNF111, LGR5, ZNF480, TNFRSF25, DNAI4, MAP3K8, CEL, IL26, RABGAP1L, ZNF140, RAB20, GALK2, FCF1, TNKS2,
SERPINB7, DGKE, FAM174B, CNOT2, TRIO, H3C1, MNS1, SLC15A3, MAP3K7CL, SETD5, STC1, RPGR, KIF16B, NOTCH2NLA, ING2, H4C1, OLAH, ERI2, BTC, NXN, SEC63, CFAP44, PPM1E, MELK, FCER1A,
SERPINB4, SERF2, SLC22A4, CNTLN, ARHGAP25, ABCC10, GALC, ACAD8, PKD1P1, MYEF2, RIOK2, RPS27A, COBL, PARP2, RALA, LINS1, SMPDL3A, NARS1, RAB3GAP1, RIBC2, CDC16, EGOT, ZNF184, GP6, MINPP1,
DIO2, ABI3BP, HHLA2, STEEP1, SH2B3, SCO2, SULT1E1, NOP10, RGS1, ZNF770, MLH3, VNN2, OTUD3, GNRH1, RNPS1, NOAZFP, CYB5R1, CREM, NOL4, HSD17B4, ADPGK, GPATCH2, AQR, FCGR3B, TAOK3,
COL21A1, AKT3, G3BP1, ARHGEF2, GRM5, BACH1, DROSHA, CETN2, CEP290, CORIN, BASP1, MC5R, CASP9, RUFY1, IL33R, SDF2L1, NIT2, REPS1, ICMT, C1QTNF3, ANKRD28, OXSR1, KLHL9, PTER, SP110,
IGF2R, N4BP1, ABHD5, ZNF234, FAM111A
